Organism: Homo sapiens
Source: Enrichr library LINCS L1000 Chem Pert
Set type: genes differentially expressed after treatment with a drug or compound
Resource: https://clue.io/

Up-regulated or higher (57):
TGFBR2, TM7SF2, DEPTOR, LXN, IRF9, TRIB2, ITPR2, LAMP3, WFDC2, RARRES2, SCNN1A, CDH11, NEBL, EGFL6, RAB31, GATA6, AGTR1, GUSBP3, IFI44L, MX1, MSMO1, CD93, MAF, IFI27, DAB2,
IFI44, RARRES1, ROBO1, NME4, ST6GALNAC5, AHR, ZNF91, TPD52L1, TBX3, LIMCH1, OSBPL10, CHMP6, LCN2, ICAM1, PDGFD, PENK, ISG15, SNX11, VPS13B, PCP4, XIST, AAMDC, CRIP1, MTSS1, MXRA5,
CFB, TOX3, HBB, GPER1, LYZ, CLNS1A, MEIS3P1

Down-regulated or lower (129):
AKR1B10, ANP32E, APOBEC3B, ARL6IP1, ASF1B, ASPM, AURKA, AURKB, BIRC5, BUB1, BUB1B, CAV1, CCNA2, CCNB2, CDC20, CDC25B, CDC6, CDCA3, CDCA4, CDCA8, CDK1, CDKN3, CENPA, CENPE, CENPF,
CENPN, CENPU, CEP55, CIT, CKS1B, CKS2, DBF4, DEPDC1, DHFR, DLGAP5, DTL, E2F2, EREG, ESPL1, EXO1, EZH2, F3, FANCI, FBXO5, FOSL1, FOXM1, GINS1, GINS2, GTSE1, H4C3,
HJURP, HMGB2, HMMR, ID1, IGL, JCHAIN, KIF11, KIF14, KIF15, KIF18A, KIF18B, KIF20A, KIF23, KIF2C, KIF4A, KIFC1, KPNA2, KRT17, KRT5, LIG1, LMNB1, MAD2L1, MCM10, MCM7, MKI67,
MYBL2, NCAPD2, NCAPG, NCAPG2, NCAPH, NDC80, NEIL3, NEK2, NEMP1, NMU, NRN1, NUCKS1, NUSAP1, OIP5, PBK, PCLAF, PIMREG, PLK1, PLK4, PRC1, PSAT1, PSRC1, PTTG1, RACGAP1, RAD51AP1,
RFC3, RFC4, RNASEH2A, RRM2, SFRP1, SHCBP1, SKP2, SMC2, SMC4, SNX10, SPAG5, SPARC, SPC25, STMN1, TACC3, TCF4, TIMELESS, TK1, TMPO, TMSB15A, TOP2A, TPX2, TRIP13, TROAP, TTK,
TYMS, UBE2S, YKT6, ZWINT

Gene set: LJP006 HCC515 24H-palbociclib-0.37
